Set: BRD-K19220233_JNK-9L_PC3_24_h_10_um
Species: Homo sapiens
Database: Harmonizome dataset LINCS L1000 CMAP Signatures of Differentially Expressed Genes for Small Molecules
Set type: small molecule perturbation
Association: gene-small molecule associations by differential expression of gene following small molecule perturbation
Measurement: gene expression by L1000 assay

Increased expression (165):
EGR3, UCHL1, TRBC1, RCBTB1, EPAS1, EGR1, DSE, GPR183, CASP10, RSAD2, RAB31, BBLN, PTGS2, RGS5, NR4A3, PLVAP, PRSS2, DSG2, FUCA1, EPCAM, ISG15, GSTA1, PLA2G2A, SERPINA1, ENPEP,
PTPRC, GPX3, ZSCAN18, MAGEA3, ASPN, CYFIP2, RHOQ, G0S2, PLD3, COL9A3, BSCL2, CTSS, TBC1D9B, COL5A2, THY1, SFRP4, NID2, IFITM1, MEF2C, CLIC5, CAPN1, CXCL10, ORAI2, MAN1A1, CAV2,
TGFB1, PCOLCE, AKR1B1, AKR1C1, AQP1, CLU, CADM1, HIP1, ADGRF5, CFI, TNFAIP3, SCNN1A, SERPINF1, SPARCL1, NR4A1, SEL1L3, ADH1B, ACKR3, PECAM1, TIMP3, FOSB, LYN, ALDH5A1, IGF1, DDHD2,
LCN2, ENOSF1, TDO2, ITM2C, TCF4, ASAH1, FGFR3, IFI27, VNN1, MAOA, SERPINE1, DCTD, PDGFRL, TUSC3, TMT1A, CHMP4A, PRKAR2B, LRRC17, SERPINA3, GRB14, ATP6V1D, MDFIC, CILP, RBP1, MAGEA6,
FHL1, TTC3, CCL20, HBE1, AMFR, ABHD2, METRN, GSN, CTSZ, PDK4, HLA-DQA1, LAMP3, CCL8, ADA2, CSF2RB, GUK1, RBKS, ANXA4, ORM1, FOXF1, ATF3, 1060P11.3, TSPAN7, LAMP1, AKR1C2,
ARL3, IGFBP7, ME2, RABGAP1L, OLFM4, HLA-DMA, NGRN, SERPINA5, IL7R, RRAD, HLA-DQB1, EGFL6, ADCY1, GALNT12, NR4A2, TPGS2, EIF5A, RAB11FIP1, SNX10, RETREG1, VAV3, CCL5, FECH, VWF, IDS,
PRAME, TMBIM6, CPE, TFPI2, CTSO, GSTM3, ITM2A, TMEM47, NTS, PDGFD, RRAGD, SLC6A8, H1-2, FMO2, COL11A1

Decreased expression (94):
- ADO (2-aminoethanethiol dioxygenase)
- ADRB2 (adrenoceptor beta 2)
- APEX1 (apurinic/apyrimidinic endodeoxyribonuclease 1)
- AQP3 (aquaporin 3 (Gill blood group))
- ATP1B1 (ATPase Na+/K+ transporting subunit beta 1)
- AURKA (aurora kinase A)
- AXIN1 (axin 1)
- B3GNT1
- BCL6 (BCL6 transcription repressor)
- CA12 (carbonic anhydrase 12)
- CANT1 (calcium activated nucleotidase 1)
- CCNA2 (cyclin A2)
- CDC25B (cell division cycle 25B)
- CDC42EP3 (CDC42 effector protein 3)
- CDC42EP4 (CDC42 effector protein 4)
- CDK1 (cyclin dependent kinase 1)
- CRK (CRK proto-oncogene, adaptor protein)
- CX3CR1 (C-X3-C motif chemokine receptor 1)
- CXCL14 (C-X-C motif chemokine ligand 14)
- DDX39A (DExD-box helicase 39A)
- DKK1 (dickkopf Wnt signaling pathway inhibitor 1)
- DNAJA3 (DnaJ heat shock protein family (Hsp40) member A3)
- DUSP6 (dual specificity phosphatase 6)
- FEN1 (flap structure-specific endonuclease 1)
- GALNT6 (polypeptide N-acetylgalactosaminyltransferase 6)
- GAS1 (growth arrest specific 1)
- GINS1 (GINS complex subunit 1)
- GNL3 (G protein nucleolar 3)
- GPM6B (glycoprotein M6B)
- GRWD1 (glutamate rich WD repeat containing 1)
- HMGCS1 (3-hydroxy-3-methylglutaryl-CoA synthase 1)
- HNRNPA1 (heterogeneous nuclear ribonucleoprotein A1)
- HNRNPDL (heterogeneous nuclear ribonucleoprotein D like)
- HOPX (HOP homeobox)
- HSPA8 (heat shock protein family A (Hsp70) member 8)
- IDI1 (isopentenyl-diphosphate delta isomerase 1)
- IMP3 (IMP U3 small nucleolar ribonucleoprotein 3)
- ITPKB (inositol-trisphosphate 3-kinase B)
- JMJD6 (jumonji domain containing 6, arginine demethylase and lysine hydroxylase)
- KDM3A (lysine demethylase 3A)
- KEAP1 (kelch like ECH associated protein 1)
- KIF20A (kinesin family member 20A)
- KRT14 (keratin 14)
- KRT15 (keratin 15)
- KRT7 (keratin 7)
- LBR (lamin B receptor)
- LDLR (low density lipoprotein receptor)
- LTF (lactotransferrin)
- MARCKS (myristoylated alanine rich protein kinase C substrate)
- MAT2A (methionine adenosyltransferase 2A)
- METTL3 (methyltransferase 3, N6-adenosine-methyltransferase complex catalytic subunit)
- MSMO1 (methylsterol monooxygenase 1)
- MTERF3 (mitochondrial transcription termination factor 3)
- MYBPC1 (myosin binding protein C1)
- NAV2 (neuron navigator 2)
- NFIB (nuclear factor I B)
- NGDN (neuroguidin)
- NIBAN1 (niban apoptosis regulator 1)
- NOL11 (nucleolar protein 11)
- NOP56 (NOP56 ribonucleoprotein)
- NRIP1 (nuclear receptor interacting protein 1)
- NUP62 (nucleoporin 62)
- NUP85 (nucleoporin 85)
- PARP2 (poly(ADP-ribose) polymerase 2)
- PCNA (proliferating cell nuclear antigen)
- PLIN2 (perilipin 2)
- PLK1 (polo like kinase 1)
- PNP (purine nucleoside phosphorylase)
- PUF60 (poly(U) binding splicing factor 60)
- PYGB (glycogen phosphorylase B)
- RGS2 (regulator of G protein signaling 2)
- RIN2 (Ras and Rab interactor 2)
- RRP1B (ribosomal RNA processing 1B)
- RRS1 (regulator of ribosome synthesis 1)
- S100A10 (S100 calcium binding protein A10)
- S100A8 (S100 calcium binding protein A8)
- S100A9 (S100 calcium binding protein A9)
- SFN (stratifin)
- SGK1 (serum/glucocorticoid regulated kinase 1)
- SHB (SH2 domain containing adaptor protein B)
- SLC38A2 (solute carrier family 38 member 2)
- SOX9 (SRY-box transcription factor 9)
- SPRR1B (small proline rich protein 1B)
- SUV39H1 (SUV39H1 histone lysine methyltransferase)
- TCN1 (transcobalamin 1)
- TFAP2C (transcription factor AP-2 gamma)
- TOB1 (transducer of ERBB2, 1)
- TRAPPC3 (trafficking protein particle complex subunit 3)
- TXLNA (taxilin alpha)
- TXNDC9 (thioredoxin domain containing 9)
- UMPS (uridine monophosphate synthetase)
- ZFP36L2 (ZFP36 like 2 zinc finger CCCH-type)
- ZHX2 (zinc fingers and homeoboxes 2)
- ZNF185 (zinc finger protein 185 with LIM domain)
